# ANP32E

Organism: Homo sapiens
Source: CM4AI KOLF21J CRISPRi Gene Perturbation Atlas, Harmonizome

Up-regulated genes (273):
KCNA5, FGL2, HNF1B, FYB2, LYSET, QRFP, SOST, VEGFD, NMUR2, WBP1L, WNT16, PTPRC, PCDHA10, ZNF780A, HSPA1L, OR3A3, GPRC5C, TBX22, S100Z, SAMD5, TAL2, GALE, MARCHF10, HLTF, ME3,
GABRR2, NOS1, DDX50, ARHGAP44, MS4A2, AK1, MYEOV, SIGLEC11, LMX1A, KLRB1, CARNS1, SLCO1B3, ZNF564, SLCO1C1, FAM9B, ING4, HLA-DQA2, ADD2, DRD5, B3GNT8, VTN, HTR4, EFCAB9, ALX4, ZNF541,
PFKFB4, PRR15L, COXFA4L3, ZNF398, WNT9B, NGB, WDR93, CEMIP, GREP1, GPR37L1, IMPG1, HRG, SLC2A5, TMEM225B, RBM5, PLEKHH1, UCMA, MSL1, BNC1, F5, CCDC116, CIMIP3, TRIO, RIMOC1, PCDH12,
MPIG6B, NPIPB9, KCNJ8, H2BC17, AIFM3, HRH4, ARL14EP, KLF1, GGCT, ARGFX, ANKRD61, DNA2, DNAJC12, LGALSL, SEPTIN12, CLEC4D, ARRDC3, PRG4, LORICRIN, NR5A1, TBC1D10C, MUC22, WFDC1, CFHR4, AKAP8,
MYPN, CRYBA1, PIK3CD, TRIM10, NAIP, DHRS7C, UNC13C, OR52A5, GOLGA6L7, ABCG5, TMC6, EDNRB, FGF9, MIA, ACOT4, PCDHB6, CSTF3, ATG4B, BTBD18, ERVW-1, PRR4, FAM110D, TLE6, FAT4, CAPS,
ATG16L2, LAMP5, KLK3, ZNF341, CD19, MMP21, EBAG9, TINF2, SLC22A16, OR4D2, PNPLA1, ZAR1, GOLGA6L4, ACOT12, LRRC10B, POTEE, ELFN2, CDCP2, NIM1K, SRPX, ESYT3, ESCO1, PPDPFL, MEIOSIN, PLA2G4D,
DYNAP, PATE1, CIMIP7, CDKN2A, LRRC14B, LTK, CALCA, NCOA6, SPRR1B, HEBP1, MUC17, OR56B1, GJB1, TRA2A, EPS15L1, CASR, CIST1, THSD8, CFAP92, RPEL1, TBXA2R, SPINT4, DIDO1, SLC4A1, MSR1,
ACTL10, POU2F3, PRR33, MUC3A, TMEM191B, CALR3, ZNF517, FGFBP1, H2BC3, TRPV1, MTMR1, PRRT1B, SEMG1, CD177, EVI2A, CD34, H3-5, PDZRN4, CD200R1L, BTNL9, SHISA5, HSD17B2, ECM1, ITGAM, PSMD12,
NDRG1, FANCC, ALX3, BCL2L12, SLC25A13, SPMIP10, GUCY2F, CASQ2, GLOD5, KIF4B, POLI, KL, SLC29A1, THSD1, ETHE1, TMEM215, HADHB, OTOP1, UMODL1, ARL14EPL, TMPRSS3, PIGZ, REG1A, NOTCH2NLR, NEXMIF,
OPTC, RS1, PCDHA2, MPP4, ACTL8, FDXACB1, SLC17A8, ZNF560, NLRP2, TMPRSS12, PRR35, TMEM121, DNAL1, MYOM3, LSP1, PGM5, EHF, PPP1R14C, DNAI7, ADRA1B, SLC45A2, CEP63, ZNF451, CHIT1, UBR1,
CD46, MAPKAPK5, LRMDA, OIT3, NOB1, HLA-DQA1, ACRBP, GBP6, MSLN, SERF1A, SCN1B, HPD, GOT1L1, MIPEP, CHMP1A, LGALS4, CSF1R, XKR3, ADGRG3, PTPRH, UTS2R, FPR2, SLC2A4
